4-Methylpyrazole-155 mg/kg in Saline-Rat-Kidney-1d
Rattus norvegicus, Enrichr library DrugMatrix

Set type: genes differentially expressed in rat or human cells and tissues after a compound
Resource: https://ntp.niehs.nih.gov/drugmatrix/

Up-regulated or higher (296):
Adora3, Slc4a4, Slc27a2, Id2, Csad, Pdpk1, Copz1, Dusp7, Rpp14, Mrps5, Trrap, Mtarc2, Src, Secisbp2l, Pts, Itm2c, Asxl1, Mapre1, Jmjd1c, Mmp2, Pgap2, Hao2, Stt3b, Tsc22d2, Hspa5,
Papolb, Klf6, Nr2f2, Gapvd1, Rab8b, Mpp1, Slc25a52, Rnls, Prlr, Magt1, Txn1, Ndrg1, Rrp7a, Ddx24, Chd4, Adap2, Plcg1, Tacr1, Tnf, Gpr21, Lman1, Prelid1, Cxxc5, Tmed7, Kmt2e,
Lrpprc, Scn4a, Abi1, Msi2, Add3, Nipsnap1, Dao, Serpini2, Slc25a30, Sc5d, Loxl2, Zeb1, Enpep, Nlgn2, Syt17, Abcc4, Ipmk, Rhoa, Mif, Cdkn1c, Stat3, Utp3, Cnot7, Acsl1, Canx,
Fgfr1-ps1, Camk2n1, Banf1, Cfl1, Avpr2, Cdk19, Tsc22d4, Kdm5b, Mef2a, Psmd11, Mdc1, Med1, Ndel1, Gda, Adipor2, Slc4a1, Yme1l1, Pld2, LOC103690178, Rabl6, Spp2, Mrpl18, Mrpl45, Ndufb11, Foxa3,
Klf9, Maf, Gatm, Prodh2, Ces1c, Brd2, Npm1, Nt5e, Baat, Vps51, Atp5mc2, Pecr, Abcc1, Lamp2, Slc25a4, Eps8, Rfc5, Ppm1f, Txnip, Msl2, Rps8, Clcn1, Ndufs2, Mtmr9, Mgat3,
Tsn, Slc7a9, Dapk1, Vdr, Plpp3, Znrf1, Ak3, Cavin1, Dyrk2, Ccdc86, Popdc2, Ints13, Igsf11, Prkaa2, Inhbe, Glul, Hmga2, P4ha1, Ghdc, Smndc1, Comt, Nf1, LOC682217, Mxd4, Paics,
Irf2bpl, Kcna2, Dock8, Hand1, Enpp1, Dgkg, Pgap6, Thada, Tob2, Espn, Wdr37, Bzw1, Map3k12, Ccnt2, Sppl2a, Dstn, Cpd, Rcor1, Ybx1, Cideb, Casr, Cdc42, Trio, Wbp1l, Atp6v1a,
Atp2b1, Zfp354a, Ptprj, Sfxn5, Faap24, Stmp1, Qki, Hacd2, Vapb, Desi2, Hectd1, Igfbp3, Spon1, Sult2a2, Dst, Asic3, Gdi2, Ddx6, Usp2, Ednrb, Glod5, Gstm1, Rassf5, Galm, Bach1, Klf7,
Tspyl4, Pum1, Pxmp4, Sertad2, Lrig3, Arf4, Stx7, Dusp2, Rai14, Tcf4, Ahdc1, Chst10, Wdfy1, Slco1a8, Papss1, Wipf1, Ccng1, Srrm2, Alcam, Eif3a, Camk2g, Pabir1, Kti12, Pals1, Papola,
Sert1, Hrg, Zbtb7a, Bmpr1a, Smad5, Pdlim5, Mrpl43, Mrpl15, Gldc, Galnt2, Rbms3, Nfib, Csde1, Ndufb10, Abcb10, Zdhhc20, Pcmtd2, Hip1, Mag, Agtrap, Tceal9, Palm2akap2, Ppp3ca, Myo9b, Ube2g1,
Suclg1, Rpp25l, Nup214, Cisd2, Cdc50a, Araf, Igfbp5, Zcchc7, Isg20l1, Lrp6, Timm23, Pdia3, Mtdh, Zfp462, Clp1, Fyttd1, Tor1aip1, Oxr1, Trappc5, Sars1, Bcr, Tpp1, Top1, Cox14, Rbm25l1,
Fndc3b, Creg1, Hipk2, Capn15, Cd47, Umod, Selenop, Anp32a, Ppp4r3a, Cyp4a8, Nptxr, Plau, Uty, Cpne3, Bmpr2, Perp, Kmt5a, Arhgef12, Alpk3, Pck1

Down-regulated or lower (304):
Aadat, Abhd14b, Acaa2, Acadm, Acp5, Acsm2, Acss2, Acta2, Acy1, Agrn, Agxt2, Ahcy, Akr1a1, Akr7a3, Aldh6a1, Anapc5, Ankrd13c, Anpep, Anxa1, Ap2m1, Apoe, Arl2bp, Arl8b, Aspg, Atp1b1,
Atp5f1a, Atp5f1c, Atp5f1d, Atp5mc1, Atp5mc3, Atp6ap2, Atrnl1, Bckdhb, Bdh2, Bkgd, Bri3, Bsg, Btf3, Bud31, C13h1orf115, C18h18orf32, Calb1, Calm3, Cd74, Cdipt, Cela1, Churc1, Cib1, Cisd1, Clk4,
Cltrn, Cmbl, Cmtr1, Cndp1, Coa5, Col6a3, Copb2, Cops4, Cops6, Cops9, Cotl1, Cox19, Cox7a2l, Cox7b, Crat, Cryab, Crym, Cryz, Cstb, Ctbp1, Ctnnal1, Cuta, Cx3cl1, Cxcl12, Cyb5a,
Cycs, Cyp2e1, Dcxr, Ddx50, Decr1, Degs1, Dnpep, Dpp4, Dpp7, Dusp3, Echdc2, Eef1b2, Eef2, Efr3a, Eif4g2, Eif5, Entpd4, Epcam, Ephx2, Ethe1, Etnk1, Ezr, Fam20c, Fbln5, Fbxo9,
Fmo1, Ftcd, Fuom, Fxyd2, Gars1, Gc, Gclc, Glb1, Gnb1, Gpx3, Grhpr, Gsta3, Gstp1, Gstt3, Guk1, H1f0, Haao, Hadh, Hbs1l, Hcfc1r1, Hexa, HIST1H4B, Hmgn1, Hnrnpk, Hspa8,
Iah1, Idh3g, Immt, Inmt, Ip6k1, Itpa, Kgd4, Khk, Kiaa1191, Pnp, Krt7, Lamp1, Ldha, Ldhb, Ldhd, Lhpp, LOC690109, Lrp2, Lrpap1, Ltbp4, Maf1, Mbd3, Mccc1, Mdh2, Mesd,
Mgat4b, Mgp, Micos10, Mpc1, Mpnd, Mrfap1, Mrps12, Mrps14, Mrps16, Mrps23, Mrps33, Mrps35, Msl3, Msrb1, Mtus1, Myh9, Nap1l4, Nat8f3, Ndufa10l1, Ndufa5, Ndufb5, Ndufb8, Ndufs7, Nherf1, Nit1,
Nme2, Nnt, Nop53, Npc2, Nudt16l1, Odc1, Oplah, Osgin1, Oxa1l, Pacc1, Pah, Pan3, Pbld1, Pccb, Pcolce, Pfdn5, Pgam1, Phpt1, Pitpnb, Pkig, Plac8, Plbd2, Pnpla2, Pold4, Polg2,
Prdx1, Prph, Psmb3, Psmc4, Psph, PTHR1, Pttg1ip, Pyroxd2, Rab11a, Rab17, Rab29, Rack1, Rarres2, Rbis, Rbm39, RGD1561181, RGD1564906, Rida, Rnasek, Rpl10, Rpl12, Rpl21, Rpl23, Rpl29, Rpl32,
Rpl39, Rps10, Rps11, Rps15, Rps17, Rps19, Rps20, Rps3a, Rps6, RT1-Da, Rtcb, Samm50, Sar1b, Scoc, Scp2, Sdcbp, Sdf4, Sdhb, Sec31a, Selenbp1, Selenof, Septin4, Serf2, Serping1, Sft2d2,
Sgta, Shisa5, Skap2, Slc22a1, Slc22a18, Slc22a2, Slc25a3, Slc37a4, Slc3a1, Smim7, Snx5, Sod1, Sparc, Sptbn1, Sptlc1, Srsf5, St3gal6, Stmn1, Sub1, Tagln2, Taldo1, Tbca, Tff3, Tgm2, Thnsl2,
Tmem134, Tmem14c, Tmem150a, Tmem176a, Tmem223, Tns1, Tpcn1, Tprg1l, Trappc1, Trappc6a, Trim28, Trpm7, Tspan3, Tst, Ttc1, Tubb4b, Txndc15, Uba2, Ube2g2, Ugdh, Vdac2, Vdac3, Vps29, Wbp2, Wdr1,
Wfdc2, Xylb, Yipf1, Zfand6
